Organism: Homo sapiens
Source: Harmonizome dataset LINCS L1000 CMAP CRISPR Knockout Consensus Signatures
Set type: gene perturbation
Association: gene-gene associations by differential expression of gene A following perturbation of gene B
Measurement: gene expression by L1000 assay

Increased expression (249):
RRAGA, SSBP2, USP7, CXCL14, MAP7, FASN, IGFBP1, ZBTB18, NFATC3, COMP, DSP, PLIN2, ARHGAP29, BGN, HOXC6, SCGB1D2, FGFR1, NVL, HS2ST1, CYB5A, NNMT, LRRC15, DNAJA3, FST, RANBP6,
CCL19, CPS1, ALDH2, SRC, BMI1, SCGB2A2, ELOVL5, SOX9, RAPSN, NPY1R, IMPA2, AGR2, DEGS1, NSMF, CLGN, SLC3A1, DAPK1, SKIC2, RPA3, TEX30, TSPYL5, AKR7A3, LAMP5, KANK1, CR2,
CALML5, AEBP1, MRPS30, EPCAM, JPT2, VCAM1, MYO6, PLAAT3, PLA1A, GNAO1, CRLF1, GJA1, ITGBL1, CD52, ELN, DDAH1, LORICRIN, VTCN1, LCE2B, LRFN4, SLC38A1, SDC2, PMP22, PDZK1, TPD52,
DHCR24, TNC, HLA-DQB2, ABCD3, ZDHHC6, AKR7A2, UGT2B28, CIT, ENPP4, CPB1, TNFAIP6, SLC16A6, CHI3L1, EFHD1, BANP, ECI2, RNASE1, NINJ2, SLCO4A1, SLIT2, MPC2, DCXR, SAC3D1, PLEKHF2, TCTN2,
GGCT, HPN, ITPR3, TBC1D9, ACSL5, FBLN2, G0S2, DSC1, THOC6, UXT, CRISPLD2, COL4A3, CD320, CA12, SLC25A14, TMSB15A, CGA, CHPT1, P4HA1, HMGB3, TPSAB1, NDUFB6, SCUBE2, ENPP1, HSD11B1,
PRRC2A, DACH1, GBE1, CD40, NOTCH2, HOXC10, RCL1, KCNE4, LUC7L, SERPINE2, KRT10, NAT1, IPO9, COL18A1, CIDEA, MCOLN1, SPTAN1, FARP1, AMDHD2, ADGRF5, CDSN, SLC1A1, FXYD2, PLPP3, HEY2,
MFHAS1, ERG, GNG12, PAX5, PTMS, IRX5, DPP4, CCNF, KRT2, RUFY3, UBE2E1, FMO5, AMBP, MXRA8, PLEC, PDK3, SEH1L, MARCKSL1, POLE2, SLC37A4, DVL1, CHMP6, NPY, FRZB, GLO1,
SUV39H1, TARDBP, HNRNPD, KIF5B, ABHD6, SLC39A8, EXPH5, GRB14, ZBED5, POLR2B, SPINK2, BCCIP, ALDOB, LTF, EMP2, CDC20, NUP188, ATP5MC1, DSG1, SSX2IP, DHCR7, SYNJ2, DHX15, RCAN3, HNRNPH3,
ENO1, VPREB3, EVA1B, SPRY1, TGFB3, HMGN5, PLXNC1, ALDH3A2, DKK1, XAB2, ITPRID2, SDC1, ARHGDIA, DYNLL1, ASF1A, TM4SF4, IGFBP4, UBE2S, UBE2C, APMAP, AKR1C3, PPP1R3C, CYFIP2, NEIL3, DNASE1L2,
STK26, THAP12, MRPL28, FCER2, SAMSN1, TXNDC9, ETS2, ALB, BARD1, MOXD1, GJB1, SOCS5, MIOS, PON3, PRPF3, DDX39A, CYP1B1, GATM, CAMKK2, AKR1C1, TECR, YWHAE, AGPAT5, PLCB3

Decreased expression (250):
COG7, CXCL8, AKAP8, TNFSF10, WDR7, KRT13, SPRR3, RNF125, LGALS3BP, TRIM22, LCN2, CLCA4, IFI27, OPTN, NPIPB3, ZNF652, TNFAIP3, ASS1, SNCA, ISG15, MX1, IFI16, TPM2, TCN1, IL1RN,
CEACAM5, PTHLH, RELB, FXYD3, PI3, HERC6, PLAUR, IFIT1, RNF128, MXRA7, SEMA3C, SLPI, PNMA8A, LDB3, RGCC, CDKN1A, ADAT1, TNNC1, MPHOSPH8, CSTA, PTGER4, PLCB1, IFI44L, ETHE1, CEACAM6,
OAS1, ACTG2, ATP6V1D, CRABP1, FIS1, ATF3, EDN3, FHL1, NCAM1, OAS2, SYT1, ANXA1, SLC4A1, TNNT1, SIRPA, RNF130, RARRES1, FCGBP, LITAF, OSBPL1A, SVIL, FN1, NLRP2, IFITM1, TRMT2B,
GNAS, PLA2G2A, RAB11FIP1, MT1X, SLC2A10, KRT6A, FABP7, NR4A2, TGM2, ZKSCAN1, CD14, SOD2, STAT1, CREB3L2, CFD, EIF2S3, IFI6, KLK10, IRF9, ZBED2, LGALS1, XAF1, PROM1, IKBKE, NMRK1,
CTSS, MEG3, SFRP1, SGK1, RASSF2, ZNF394, GABARAPL1, FGFBP1, ALDH5A1, MUC4, COG5, MYL2, SLC2A3, CSRP3, MXI1, PEG3, MX2, ADD3, PADI2, DLK1, CADM1, REL, MUC5B, SAMD9, MYOF,
FOSB, CCL5, TIGAR, AKR1B10, CEACAM7, SERPINB2, STATH, LXN, ITM2C, NKG7, EIF5A, TRIM29, IDH1, MPO, LBH, CARD10, GDE1, DSTYK, AHCYL2, NIBAN1, TCAF1, MEIS2, RBM34, EOGT, PLEK2,
TMPRSS4, WFDC1, ID3, FEZ1, CDH3, BMP7, FOSL2, ID1, SLC2A5, ANXA3, INAVA, IL17RA, OLFM4, ALAS2, SAMHD1, TLE4, MT1F, CD74, ZYX, CSAD, TARP, RSL1D1, MT1E, GPX2, DHRS9,
PARM1, SLC6A14, GM2A, GOLGA8A, ZC3H12A, RTN2, VPS8, BTG2, LYST, PCSK5, RNF44, AHSP, SORL1, BPGM, S100A8, CLDN7, ARPC1B, ZFP36L2, MYL6B, S100A9, DMXL2, CNN1, LIMA1, CD93, HLA-F,
CAV2, BMP2, EHD3, TAGLN, PRTN3, AREG, RRM2, LPAR6, ABCG2, PSAP, EEF1A2, ASAP2, MAFF, OAS3, DHTKD1, COL4A5, GUCY2C, PLLP, MMP10, COQ8A, IRF1, TRIM14, LGALS3, DNMT3A, SPARC,
MBOAT2, ERAP2, GAP43, DGLUCY, ACTN2, RPS26, MNDA, YPEL5, PHACTR4, TSPAN1, HCRT, ACTA1, XIC, TTN, ADAMTS1, MFSD1, NCF2, C1RL, IFIT3, TNFAIP2, CAMK2N1, CUX1, SPRR1B, GALNT12, CTSB

Gene list: NFAT5
nuclear factor of activated T-cells 5, tonicity-responsive. The product of this gene is a member of the nuclear factors of activated T cells family of transcription factors. Proteins belonging to this family play a central role in inducible gene transcription during the immune response. This protein regulates gene expression induced by osmotic stress in mammalian cells. Unlike monomeric members of this protein family, this protein exists as a homodimer and forms stable dimers with DNA elements. Multiple transcript variants encoding different isoforms have been found for this gene. [provided by RefSeq, Jul 2008] (NCBI Entrez Gene Database, 10725)
Link: https://ncbi.nlm.nih.gov/gene/10725
